# SPATA19

Organism: Homo sapiens
Source: Enrichr library LINCS L1000 CRISPR KO Consensus Sigs
Set type: genes differentially expressed after knockdown, knockout, mutation or overexpression of the named gene
Resource: https://maayanlab.cloud/sigcom-lincs/#/Download

Up-regulated or higher (241):
ABI2, ACACA, ACAT2, ACP6, ACSL5, ACTA1, ACTB, AKR7A2, AKR7A3, ALDH6A1, ANAPC15, ANGEL2, ANOS1, ARHGEF12, ASF1A, ASF1B, ASH2L, ATAD2, ATP2A1, AURKA, AURKB, BANK1, BIRC5, BST2, C7,
CASP2, CCNA2, CCNB2, CCNF, CD1C, CD82, CDCA3, CDCA4, CDKN3, CENPA, CEP55, CETN2, CKM, COL3A1, COQ2, CPS1, CRLF1, CSRP3, CST3, CSTA, CTSH, CYC1, DAZAP2, DCXR, DDOST,
DEPDC1, DHCR7, DLGAP5, DNAJA3, EBP, EIF1AY, EIF2AK1, EIF2S3, EIF4EBP1, EPHX1, F3, F8, FABP7, FADS2, FANCG, FBN2, FERMT1, FLG, FOXF1, FOXM1, FXYD3, FXYD6, GANAB, GINS1, GLO1,
GNPAT, GOT2, GPSM2, GPX1, GSTT1, GSTT2, HADH, HAL, HBB, HDAC3, HELLS, HMGN2, HNMT, HNRNPL, HOPX, HPGD, HSDL2, IDE, IDH2, IER2, IFITM3, IGFBP2, IGFLR1, IL1RN, IMPA2,
IMPDH2, KCNN4, KDM5D, KIF11, KIF15, KIF18B, KIF20A, KLK12, KRT1, KRT10, KRT13, KRT17, KRT2, LANCL1, LGALS1, LGALS3, LIG1, LMNB1, LMO4, LRIG1, LTBP1, LY6D, LYZ, MB, MCM5,
MDFIC, MOXD1, MRPS16, MSMO1, MXI1, MYBPC1, MYH2, MYL1, MYL2, MYOT, MYOZ1, NCAPD3, NCAPG2, NCKIPSD, NDP, NEIL3, NEK7, NES, NFATC3, NHLRC2, NQO1, NQO2, NR2F1, NREP, NSD2,
NTS, NUSAP1, OIP5, P2RY14, P4HB, PAH, PDIA3, PGC, PHB2, PLAC8, POLE2, PPA2, PPP1R3C, PPP3CB, PRDX2, PRIM1, PRMT1, PSIP1, PSRC1, PTK2, PXMP4, RAB25, RANBP1, RBP1, RDH11,
RHOA, RNASEH2A, RNF167, RPA3, RPL29, RPS4Y1, RPS5, RRM1, RXRA, S100A2, SCGB1A1, SCML1, SFN, SFTPA2, SFTPC, SLC22A4, SLC25A11, SLC2A4RG, SLC37A4, SLC47A1, SLC7A1, SLC7A11, SLN, SMCO4, SNCAIP,
SNRPB, SORD, SPINK5, SRD5A1, SRP9, SRPRA, SRSF1, SRSF6, TACSTD2, TAGLN2, TBL1X, TDP1, THAP12, TIA1, TM9SF3, TMEM100, TMEM14B, TMEM165, TMEM168, TMEM45A, TMSB15A, TNNC1, TNNC2, TNNI2, TNNT1,
TPI1, TPM3, TPX2, TRMT2B, TRMT5, TTN, TYRP1, UBE2E3, UNC13B, UQCR10, UQCRC1, VPS72, WDR76, WNT5A, XRCC6, ZDHHC6

Down-regulated or lower (244):
TPD52L1, LRRFIP1, FAM117A, TMEM176B, RSRC2, P2RX5, CXCL8, GALNT14, SYNGR3, PLAAT4, COL15A1, SCPEP1, CSPP1, ARMCX3, NEU1, HSPA2, PLK2, FOXD1, SLC39A8, KDM6B, TAC1, CA12, ATP1B3, SIK1, DNAJC2,
KIF2A, COBL, SLC38A1, GNL2, EIF3A, EGR1, ATF3, SNAI2, WIPI1, ARC, PPP1R15A, SEC62, KCNJ16, IGF1R, SAT1, PTK2B, FKBP11, CXCL11, LAMB1, ZNF165, CXCL10, COL10A1, ISG15, KLHL24, CCNL1,
CDKN1A, TSC22D2, GCG, CD38, TIPARP, GEM, RND3, BAMBI, RBP4, ABAT, PIP, JCHAIN, CCN1, MYO6, NEFM, DLC1, POLG2, DUSP5, ADGRG6, MUC2, GNAS, TSPAN13, CXCL2, GNG11, HSPA6,
PTP4A1, RGS16, FTH1, F2RL1, EHD3, PARP12, RBM34, TDO2, HMOX1, ABCB1, KLF2, ANKRD11, INHBA, CASP10, SLC3A1, CD14, RETREG1, C3, RIPK2, GPRC5A, ADM, AEBP1, CCN2, MZB1, MXRA5,
ADAMTS1, CTSZ, LGALS4, LIPG, ZC3H12A, FN1, NAMPT, PFKFB3, ZFP36, PSMD12, BRD2, RRAGC, LXN, SWAP70, CYP1B1, JMJD6, FCGBP, TAP1, ANGPTL4, IFIT1, SLC2A3, NT5E, STC1, HTATIP2, PLIN2,
BEX4, PMAIP1, MMP3, HTRA1, NNMT, SLC35D1, AKAP12, CYFIP2, POU2AF1, SERINC1, HK2, HSPH1, SPAG9, KLF6, TNFRSF17, TFPI2, SCG5, HIP1R, ZFP36L2, DNAJC12, GADD45A, ADCY1, MYC, GLOD4, BHLHE41,
ISG20, IPO13, DNMT3A, GUCY1A1, UBE2L6, FNDC3B, IER5, RTCA, GCH1, VNN1, DNAJC6, APOD, TCP1, MFAP5, STAT1, JAM3, MVP, ANKRD36, MAP7, SCGB2A1, AKIRIN1, ITM2C, SGK1, COMP, DEPTOR,
EPCAM, EIF5B, NR4A1, MAGEA3, PTGER4, TM4SF1, TFF1, SFRP4, HOXC6, HSP90AA1, GPA33, CLEC2B, DDX21, MAP1LC3B, LYN, SLC20A1, PELI1, DDX3X, IFI27, FAP, PXDC1, HSPA1A, IL6, WASL, CD55,
CTSD, LEFTY1, YPEL5, FHL2, AMDHD2, CFB, ZG16, ANXA1, CRISP3, MLLT3, RBPMS, PLXNC1, PIM2, PCDH9, FGB, IFNGR1, SCGB2A2, CLDN3, MGLL, AREG, MT1X, VPS37B, PLAAT3, RSAD2, CST1,
THBS2, PNMA8A, DUSP4, ELMO1, NID2, ANGPT2, TSPYL5, EFNA1, CD163, SLC39A14, MMP1, ALDH1A1, PROM1, CRK, SLC1A1, GPNMB, MX1, SYT1, DPP4
